Organism: Homo sapiens
Source: Harmonizome dataset LINCS L1000 CMAP Chemical Perturbation Consensus Signatures
Set type: small molecule perturbation
Association: gene-small molecule associations by differential expression of gene following small molecule perturbation
Measurement: gene expression by L1000 assay

Increased expression (293):
MED1, PUM1, GGA3, SPG7, DHX38, LGR5, ZNF74, DDX23, CEP250, KIR2DL4, LPAR2, SKAP1, ACIN1, IFNA10, CTDP1, CCS, BUB1B, DGKG, CLEC4M, PSMD11, ATP1B1, EZH2, YEATS2, DNMT1, TNPO3,
ZNF814, BMS1, TNC, HAUS5, ASPH, ADAM5, HDHD5, BRD7, IGF2R, TUT4, OGDH, ERCC3, MICAL3, VSTM4, CCT2, JUN, CWC25, ENAH, KAT6A, LDB1, MAPK9, TMEM132A, UBXN7, RNF114, UBAP2L,
GLYR1, GSTK1, GALNT11, C2CD3, TIMELESS, DENND4C, CHERP, REPIN1, HIPK2, FASTK, PNMA8A, ESYT1, SLC25A5, ICMT, COL7A1, DRD5, NECAP2, CHD4, IL23A, CYLC1, EDN3, SLC20A2, DHX9, FNBP4, TDRD12,
PSMD3, USP10, HELZ, TTC21B, EIF6, MED15, ASIC1, CDK20, OR5I1, NUP205, TCF20, PTPRF, PCDHA3, COQ9, PI4KA, ADAMTS6, ETV5, SMARCC2, MMP26, TCF12, SLC2A4, LRP5L, FLRT1, EIF4H, INPPL1,
PIEZO1, S100B, DDB1, PPIL2, CES3, KCNN3, NFE2L3, RASL12, POLR1HASP, SNTB2, FNDC3B, ENGASE, NPHP4, GSE1, GSDMB, KANK2, MAGEF1, PLAAT4, STX4, CD63, SNX27, ATP5F1B, PRAME, SRSF4, TMEM43,
ZNF280A, IKBKB, LAMA4, ACSM3, FOXL2, C1QL1, TCERG1, PLEKHB1, ACADVL, SRRM2, ANKS1A, ARID1A, CBX5, TRPC4AP, AHNAK, TNFRSF25, SOSTDC1, LPXN, FKBP15, BCAN, A4GNT, NCAPD2, SYT13, AGK, CABIN1,
TCN2, SON, CTDNEP1, HOXB6, KIF3B, USH1C, TAAR2, USP29, PGM1, CXCR5, NPEPPS, CTSB, STX16, MMP16, PCDHGB6, LAMA5, COX8A, RAD54L2, KIRREL1, DLG1, SYNRG, WASHC5, MBD4, TCIRG1, SLC2A11,
NIT1, ZNF609, ADRM1, CLK2, NEU3, DHX16, CSPG4, TMEM120B, GDF11, TJP1, TSPOAP1, TSC2, RHOT2, HIP1R, CUL1, SIRT6, PHKB, FAM66D, OTUB1, OR7E24, GFOD2, HOMER3, FAM20B, SFSWAP, PRKY,
ARL4C, IFNA16, SEC14L1, IL17RA, DYRK2, FGFR1, TCF25, MPHOSPH6, AVL9, ACAP2, EIF2B5, TMEM143, ENTREP3, AZF1, OR1E1, PRMT2, PSMD2, EFNA5, VCP, ZNF507, USP47, GABBR1, CAPN2, PPEF2, ZSWIM8,
RGL2, RBM4, DLG3, GBP2, ZNF671, KIF5B, SEC62, WNT2B, JAK1, NIPSNAP2, TNS2, NDUFB2, ZHX3, MBTPS2, SCD5, KRTAP2-4, BRD4, GPR132, ZNF767P, PAFAH1B1, SLC22A5, NEK11, PRODH, OR2F1, CTSL,
CA9, NF1, GNL2, IL33, GPSM3, NFS1, TAS2R14, API5, LYST, HCFC1, COPB2, OLIG2, ATAT1, BMX, ATP2B4, GMIP, TBCB, NCOA6, ZNF280B, KLRG1, NXF2, CBX1, FGF9, PTPN7, PXN,
HNRNPA1, UCKL1, NT5E, PROM1, DCHS2, CCND3, WDR59, CERS2, STARD3, MBTPS1, CYP2B6, BMP7, CCL18, IGFBP5, XCR1, PSMB8, ACKR4, RPRM

Decreased expression (211):
SNCA GOLT1B GPR32 USP46 LIN7A SLITRK5 RAB33B CCDC6 KCMF1 RDH14 SLC66A2 TTC27 MEF2A TMEM184C PREPL WDR41 AP3S1 RPP30 PAH MYT1L COX16 SLC25A16 JTB ACOT8 CYP51A1
EGR1 PRKAA1 C5orf22 CHPF AREL1 PTPN21 UPK3A CCN5 SOCS2 BABAM2 PI3 SLC68A1 TMEM267 RMDN1 AFP ARB2A NAT1 SLC25A46 YIPF4 RABGAP1L TSLIG2 TIPIN BMAL1 TAGLN DDN
MLH3 XRCC4 GAS2 SERTAD3 TNP1 GID4 FOXN3 F11R APOA2 NTAQ1 REEP5 PTGES FER ACP1 ATP8A1 TXNL1 GTF3A PDGFA GMDS SLC25A32 NR1D2 CHD1 SIGLEC5 MBNL3 AIF1
CDKL2 MMD PSMA6 RBFOX1 MED7 FKBP1B ADGRE3 PGM3 MRPL52 GALNT1 CHST15 PPP6C CDKN2B USP32 CC2D2B DACT1 UGCG DRG2 ALDH3A2 EPYC NEURL1 ACOT9 SIRT5 UROS APOC2
SORT1 FNDC4 EBNA1BP2 DOCK5 GPR135 GMPPA PRDX4 MYH6 ACADL LILRA2 PIAS2 OMD UBE2NL SRPRB AMBP APOM FGF21 MCUR1 BST2 DCUN1D4 CHML HPD EMP2 DHRS7B LST1
GLRX2 PHACTR1 SOX21 SERPINC1 CYP20A1 VCAM1 SULT1C2 EDIL3 GET3 MIR600HG PHF11 CRIPT SPIDR NRIP1 PPP2R3C INTS12 ZNF189 TSLIG3A AP1S2 MRPL44 TMEM38B PNPLA4 VPREB1 C2orf72 CHPT1
HOXB13 EIF4E PSORS1C2 DNM1L SYT1 ACVR2A HBQ1 IBA57 AIMP2 PRKCZ KHDRBS3 CRISPLD2 PF4 ALDH7A1 ABHD8 AP5S1 COLQ PKIA C1D CREB3L1 CHKA FST PRM1 ICAM4 NMRK2
OASL HOXA5 NECAB2 COL5A1 PLA2G10 PYCR1 STXBP2 GDF2 C9orf40 DDC WNT8B ASGR1 NUDT4 GRIN1 CDS2 USPL1 COMP CENPO AHSG RGS2 SBNO1 GLRX5 ST7L IL18R1 MYF6
CRADD TNNT3 C4BPB PYY2 TNFSF4 CYB5R1 DCN BEST1 FGL1 C3orf52 MED6

Gene set: BRD-K92524632
